Organism: Homo sapiens
Source: Enrichr library LINCS L1000 Chem Pert
Set type: genes differentially expressed after treatment with a drug or compound
Resource: https://clue.io/

Up-regulated or higher (100):
- SNCA (synuclein alpha)
- RGS9 (regulator of G protein signaling 9)
- KRT84 (keratin 84)
- RBM15B (RNA binding motif protein 15B)
- NR0B2 (nuclear receptor subfamily 0 group B member 2)
- PPP1CA (protein phosphatase 1 catalytic subunit alpha)
- NRXN2 (neurexin 2)
- QKI (QKI, KH domain containing RNA binding)
- MSX1 (msh homeobox 1)
- COCH (cochlin)
- FZD9 (frizzled class receptor 9)
- HSPG2 (heparan sulfate proteoglycan 2)
- FERMT2 (FERM domain containing kindlin 2)
- KCNJ5 (potassium inwardly rectifying channel subfamily J member 5)
- ITGBL1 (integrin subunit beta like 1)
- NBR1 (NBR1 autophagy cargo receptor)
- ATOSB (atos homolog B)
- HUNK (hormonally up-regulated Neu-associated kinase)
- MT1G (metallothionein 1G)
- LSM14A (LSM14A mRNA processing body assembly factor)
- EPS15 (epidermal growth factor receptor pathway substrate 15)
- PRDM5 (PR/SET domain 5)
- POLR2I (RNA polymerase II subunit I)
- FLJ42627 (uncharacterized LOC645644)
- DPF2 (double PHD fingers 2)
- NRXN3 (neurexin 3)
- HTR3A (5-hydroxytryptamine receptor 3A)
- NPM1 (nucleophosmin 1)
- IL22RA1 (interleukin 22 receptor subunit alpha 1)
- ERG28 (ergosterol biosynthesis 28 homolog)
- INTS9 (integrator complex subunit 9)
- IL16 (interleukin 16)
- NPHP4 (nephrocystin 4)
- IQCH (IQ motif containing H)
- PPFIBP2 (PPFIB scaffold protein 2)
- XK (X-linked Kx blood group antigen, Kell and VPS13A binding protein)
- PBX1 (PBX homeobox 1)
- CSGALNACT2 (chondroitin sulfate N-acetylgalactosaminyltransferase 2)
- HAVCR1 (hepatitis A virus cellular receptor 1)
- BAG3 (BAG cochaperone 3)
- RBCK1 (RANBP2-type and C3HC4-type zinc finger containing 1)
- ASAP2 (ArfGAP with SH3 domain, ankyrin repeat and PH domain 2)
- PATJ (PATJ crumbs cell polarity complex component)
- TCF12 (transcription factor 12)
- ITGB4 (integrin subunit beta 4)
- ADGRA2 (adhesion G protein-coupled receptor A2)
- SYNRG (synergin gamma)
- IDH3A (isocitrate dehydrogenase (NAD(+)) 3 catalytic subunit alpha)
- PPID (peptidylprolyl isomerase D)
- ZNF10 (zinc finger protein 10)
- CDKL3 (cyclin dependent kinase like 3)
- P2RY14 (purinergic receptor P2Y14)
- TAOK2 (TAO kinase 2)
- EHD2 (EH domain containing 2)
- TDRD3 (tudor domain containing 3)
- HUS1 (HUS1 checkpoint clamp component)
- DTNA (dystrobrevin alpha)
- ALOX5AP (arachidonate 5-lipoxygenase activating protein)
- PMEPA1 (prostate transmembrane protein, androgen induced 1)
- COX7A2 (cytochrome c oxidase subunit 7A2)
- PPFIBP1 (PPFIB scaffold protein 1)
- CYCS (cytochrome c, somatic)
- KRT31 (keratin 31)
- PRR14 (proline rich 14)
- TNFAIP8 (TNF alpha induced protein 8)
- NPR2 (natriuretic peptide receptor 2)
- TM4SF1 (transmembrane 4 L six family member 1)
- MAP2K2 (mitogen-activated protein kinase kinase 2)
- AURKA (aurora kinase A)
- ANO10 (anoctamin 10)
- FBXL12 (F-box and leucine rich repeat protein 12)
- EDA (ectodysplasin A)
- ADH5 (alcohol dehydrogenase 5 (class III), chi polypeptide)
- YTHDF2 (YTH N6-methyladenosine RNA binding protein F2)
- TAX1BP1 (Tax1 binding protein 1)
- ABI2 (abl interactor 2)
- SHTN1 (shootin 1)
- PPIA (peptidylprolyl isomerase A)
- ATP2A3 (ATPase sarcoplasmic/endoplasmic reticulum Ca2+ transporting 3)
- MEIS3P1 (Meis homeobox 3 pseudogene 1)
- CYP2W1 (cytochrome P450 family 2 subfamily W member 1)
- SLC29A1 (solute carrier family 29 member 1 (Augustine blood group))
- NCR1 (natural cytotoxicity triggering receptor 1)
- POU3F2 (POU class 3 homeobox 2)
- CLCNKB (chloride voltage-gated channel Kb)
- XIST (X inactive specific transcript)
- PCMT1 (protein-L-isoaspartate (D-aspartate) O-methyltransferase)
- NCR3 (natural cytotoxicity triggering receptor 3)
- CYP2A7P1 (cytochrome P450 family 2 subfamily A member 7 pseudogene 1)
- MTMR7 (myotubularin related protein 7)
- PTPN13 (protein tyrosine phosphatase non-receptor type 13)
- TAF6 (TATA-box binding protein associated factor 6)
- OR1D2 (olfactory receptor family 1 subfamily D member 2)
- GABBR2 (gamma-aminobutyric acid type B receptor subunit 2)
- NR0B1 (nuclear receptor subfamily 0 group B member 1)
- PLEKHH3 (pleckstrin homology, MyTH4 and FERM domain containing H3)
- NPY (neuropeptide Y)
- ZFAND5 (zinc finger AN1-type containing 5)
- CLBA1 (clathrin binding box of aftiphilin containing 1)
- SLCO5A1 (solute carrier organic anion transporter family member 5A1)

Down-regulated or lower (99):
- ADM (adrenomedullin)
- ADSL (adenylosuccinate lyase)
- AGL (amylo-alpha-1,6-glucosidase and 4-alpha-glucanotransferase)
- AICDA (activation induced cytidine deaminase)
- AIMP2 (aminoacyl tRNA synthetase complex interacting multifunctional protein 2)
- AJAP1 (adherens junctions associated protein 1)
- AMZ2 (archaelysin family metallopeptidase 2)
- ANXA11 (annexin A11)
- AP1M2 (adaptor related protein complex 1 subunit mu 2)
- APOC4 (apolipoprotein C4)
- APOD (apolipoprotein D)
- APOE (apolipoprotein E)
- APPBP2 (amyloid beta precursor protein binding protein 2)
- AQP1 (aquaporin 1 (Colton blood group))
- ARHGAP25 (Rho GTPase activating protein 25)
- ARID5B (AT-rich interaction domain 5B)
- ASAP3 (ArfGAP with SH3 domain, ankyrin repeat and PH domain 3)
- ASGR2 (asialoglycoprotein receptor 2)
- ASH1L (ASH1 like histone lysine methyltransferase)
- ATP6V0E2 (ATPase H+ transporting V0 subunit e2)
- ATXN7L1 (ataxin 7 like 1)
- AZI2 (5-azacytidine induced 2)
- BABAM2 (BRISC and BRCA1 A complex member 2)
- BIN1 (bridging integrator 1)
- BRCA2 (BRCA2 DNA repair associated)
- BSPRY (B-box and SPRY domain containing)
- BTC (betacellulin)
- C11orf71 (chromosome 11 open reading frame 71)
- C2 (complement C2)
- CACNA1I (calcium voltage-gated channel subunit alpha1 I)
- CACNB1 (calcium voltage-gated channel auxiliary subunit beta 1)
- CALM1 (calmodulin 1)
- CAMK1G (calcium/calmodulin dependent protein kinase IG)
- CARMIL1 (capping protein regulator and myosin 1 linker 1)
- CAV1 (caveolin 1)
- CCDC59 (coiled-coil domain containing 59)
- CCL18 (C-C motif chemokine ligand 18)
- CD84 (CD84 molecule)
- CDC40 (cell division cycle 40)
- CENPC (centromere protein C)
- CENPM (centromere protein M)
- CENPS (centromere protein S)
- CHI3L1 (chitinase 3 like 1)
- CHMP6 (charged multivesicular body protein 6)
- CIB2 (calcium and integrin binding family member 2)
- CLDN7 (claudin 7)
- CLEC4M (C-type lectin domain family 4 member M)
- CREB1 (cAMP responsive element binding protein 1)
- CREB3L1 (cAMP responsive element binding protein 3 like 1)
- CYLD (CYLD lysine 63 deubiquitinase)
- CYP2A7 (cytochrome P450 family 2 subfamily A member 7)
- DDR1 (discoidin domain receptor tyrosine kinase 1)
- DOCK9 (dedicator of cytokinesis 9)
- DRAM1 (DNA damage regulated autophagy modulator 1)
- EEF1D (eukaryotic translation elongation factor 1 delta)
- EGFR (epidermal growth factor receptor)
- EML3 (EMAP like 3)
- EPHA3 (EPH receptor A3)
- ESRRA (estrogen related receptor alpha)
- F11R (F11 receptor)
- FASN (fatty acid synthase)
- FXYD5 (FXYD domain containing ion transport regulator 5)
- FZD7 (frizzled class receptor 7)
- GABRR2 (gamma-aminobutyric acid type A receptor subunit rho2)
- GAPDH (glyceraldehyde-3-phosphate dehydrogenase)
- GATA3 (GATA binding protein 3)
- GGA1 (golgi associated, gamma adaptin ear containing, ARF binding protein 1)
- GHRHR (growth hormone releasing hormone receptor)
- GOLPH3L (golgi phosphoprotein 3 like)
- GPATCH8 (G-patch domain containing 8)
- GYPA (glycophorin A (MNS blood group))
- HADHA (hydroxyacyl-CoA dehydrogenase trifunctional multienzyme complex subunit alpha)
- HFE (homeostatic iron regulator)
- HLA-DMA (major histocompatibility complex, class II, DM alpha)
- HSPH1 (heat shock protein family H (Hsp110) member 1)
- IKBKE (inhibitor of nuclear factor kappa B kinase subunit epsilon)
- KLHL21 (kelch like family member 21)
- LAMA3 (laminin subunit alpha 3)
- LINC01565 (long independently transcribed non-coding RNA 1565)
- LYRM1 (LYR motif containing 1)
- MELK (maternal embryonic leucine zipper kinase)
- NALF2 (NALCN channel auxiliary factor 2)
- NGRN (neugrin, neurite outgrowth associated)
- NMT1 (N-myristoyltransferase 1)
- PRCP (prolylcarboxypeptidase)
- PSMD9 (proteasome 26S subunit, non-ATPase 9)
- PTPRF (protein tyrosine phosphatase receptor type F)
- QTMAN (queuosine-tRNA mannosyltransferase)
- RAB27A (RAB27A, member RAS oncogene family)
- SGCB (sarcoglycan beta)
- SH3BP5 (SH3 domain binding protein 5)
- SLC25A16 (solute carrier family 25 member 16)
- SLC5A6 (solute carrier family 5 member 6)
- TBC1D31 (TBC1 domain family member 31)
- TIPARP (TCDD inducible poly(ADP-ribose) polymerase)
- UBE3C (ubiquitin protein ligase E3C)
- VGLL4 (vestigial like family member 4)
- YJU2 (YJU2 splicing factor homolog)
- ZNF862 (zinc finger protein 862)

Set: CPC013 HA1E 6H-hy-10181-10.0
